Organism: Homo sapiens
Source: Harmonizome dataset CM4AI KOLF21J CRISPRi Gene Perturbation Atlas
Set type: gene perturbation
Association: gene-gene perturbation associations by differential expression of gene A following perturbation of gene B
Measurement: gene expression by RNA-seq

Increased expression (245):
USH1G, CDNF, MAP7D2, CNTNAP4, TRPC3, UMOD, OR10A2, APLN, PTAFR, OSBPL7, MTTP, SLC15A1, C11orf52, ZFP57, SPAM1, UPK3A, CFAP74, INHBE, RBM11, IL11RA, ADAMTS4, HPCAL4, RAB9B, ACTG2, ALOX12,
CD19, LYVE1, TRIL, SH3RF2, SERPINF2, KCNE3, KCNE2, SMC1B, DPPA5, LGI1, C1R, RHD, IL2RB, LGALS2, CCT6B, MS4A15, TRPV3, TCL1A, TCL1B, SULT1A2, MANSC4, TLX2, CORO1A, FBXO4, C19orf38,
OGN, GPLD1, ADGB, CPLX1, RNPEPL1, STRIT1, NHLH2, GPR35, APOBEC3D, ANO9, TMPRSS3, NGEF, LMTK1, HSPA12B, KIFAP3, CDKL2, BCDIN3D, JCAD, H2BC12, SPACA9, APP-DT, SAXO4, C1orf202, NPIPB12, TSBP1,
GARIN2, TMEM121B, FLACC1, CLBA1, INKA1, CLXN, CP, PPM1M, MEDAG, AMBP, CHRD, C1orf87, IFIT3, POMC, SOX21, ATP13A4, DDX43, KLK1, ZCWPW1, COL6A3, CD79B, ULBP3, CEP131, CACNG2, S100G,
CCDC120, PRR15, LECT2, SCN7A, TIFA, HBQ1, TFEB, OR2A12, FPR2, PLXNA4, KRT3, WFDC8, TDRD10, SNX31, OSCAR, P2RY12, KCNN4, MROH8, IL18, NRIP2, ANKS4B, NFKB2, LHFPL1, ZNF547, CYSLTR1,
GAL3ST4, SMKR1, CNTF, RAB40A, NLRC3, NXNL2, CYP27C1, AQP3, CYP2C18, C12orf60, CLRN1, KLK13, AVPI1, NTF3, PLA2G2A, TMC5, FAM151A, CNR1, SDR42E1, CCDC78, GDPGP1, TAP1, GOLGA8A, RAD9B, PTCH2,
ADGRL4, ADAP2, ZNF653, IGF1, ZNF841, KLK5, ITGA11, XIRP2, RPGRIP1, PLAC8, ZNF497, CISH, MYH7B, TRIM3, ITGAM, INSC, SHBG, NUTM2E, GRM6, PSORS1C2, DDX4, FADS6, ASTE1, NOS2, SGMS2,
CACNA2D4, ZNF764, CD226, ICAM1, TRMT10A, CLCNKA, FCAR, CLNK, INPP5J, ARHGEF6, SNAI1, FIBCD1, ITIH4, DERL3, ABCA4, MPZL3, ARHGEF25, C21orf58, KCNC2, ZNF319, SMYD2, NCR3LG1, GPER1, TIE1, RASIP1,
TRIM21, C4orf51, ZNF671, SNX1, ZNF646, RDH10, CDC42BPG, FGD3, USP6, KCNC3, ECSCR, PLXND1, DDIAS, MEF2B, PIP5K1B, KAT5, TJP3, GPATCH11, NEURL2, NRK, PRKAR1B, SF3B6, RPL39, PPP1R10, ENG,
PARP2, HSPD1, FBXO41, HAGHL, NUDCD1, SNRPD1, NUDT9, FBXO27, RPS14, SIGMAR1, SSRP1, RELL1, CCT2, SSBP2, RPL17, ENOX2, ENTPD4, TMEM35B, UQCC2, HACL2

Decreased expression (140):
ROBO3 PLA2G15 TRIB3 WHAMM ZBTB12 LARP6 SLC25A10 NUDT14 TOLLIP CCDC86 GRM5 CD302 FRMPD3 PRKCG GATB SNX11 FAABTP C16orf54 NPR2 IZUMO2 SPDYE5 UST STK17B ERN1 TMEM151B
PPFIA3 ISM1 THAP10 C14orf132 CCL2 MATK BAD ATG2A ANKRD34B TMEM63C MIMS1 ZNF189 SOX6 ZNF711 RTN4RL2 CFAP96 GNMT EBF1 UBAP1L CKMT1B SEMA4G BCL2L2 KDF1 ZIM3 SCRIB
DNAL4 VWA2 CLDN11 PIM1 MAN1C1 CHST13 ZNF540 CAPS2 ZNF416 B3GAT1 POU3F4 SLC27A6 TMEM154 TMEM231 ARMC3 CAMKK1 SETMAR SPATA21 BBS10 SMYD5 FUT4 C16orf96 TMEM102 TEX22 MIA2
PYGL CFAP36 RAB25 SLTM ARSG IKZF4 SLC23A2 ZBTB6 CLCN7 LGALS8 TSNARE1 NHSL3 ZNF620 PELI1 SLC48A1 SLC25A19 SLC8A2 KATNB1 TMCO6 RAB5C KRT19 ZNF696 STK33 CSRP2 CYTH2
ZFC3H1 PATJ NT5C NUSAP1 STRADA SERBP1 KLHL24 ID2 METTL25 ARMCX3 RGMB ZNF182 HS3ST3B1 NOP56 CD99L2 EVL SLC60A2 PPP2R1A SNX3 ARHGAP17 SLC61A1 PPFIA2 PLAC9 LRRC7 RNASEH2A
ZSCAN29 C1orf54 IFI27L2 PFKFB4 INPP5D SCARB1 ZMYM3 GSTCD METTL9 USP34 CRYM CRY2 ZC3H3 STXBP3 UBE2J2

Set: PLK4
polo-like kinase 4. This gene encodes a member of the polo family of serine/threonine protein kinases. The protein localizes to centrioles, complex microtubule-based structures found in centrosomes, and regulates centriole duplication during the cell cycle. Three alternatively spliced transcript variants that encode different protein isoforms have been found for this gene. [provided by RefSeq, Jun 2010] (NCBI Entrez Gene Database, 10733)
